# Cupferron

Organism: Homo sapiens
Source: Enrichr library LINCS L1000 Chem Pert Consensus Sigs
Set type: genes differentially expressed after treatment with a drug or compound
Resource: https://maayanlab.cloud/sigcom-lincs/#/Download

Up-regulated or higher (245):
S100A8 NKX3-1 MICB ITGA4 BAAT NKG7 MUC1 CYTL1 TCL1A PTPN4 LY6E TKT GABRE PAGE4 UGP2 TYMS FAM3C SMAD7 CD96 APBB2 PCLAF ATP1A2 SMARCA4 PDGFC PPL
SELENOP DHFR STK38 E2F2 PLAC8 HLA-DQA1 PARP8 LSM5 SPINK2 OLFM4 SCGB2A2 DYNC1I1 MPPED2 NCAPG2 DNTT SMPDL3A FUCA1 CDC25B SYNM RACGAP1 FGFR1 SFTPA2 ATP6V1D CCNF HP
DIP2C PCOLCE DAAM2 RIT1 PTGIS SNX10 STK26 RRAGD IARS2 TIAM1 CTSW EPHA3 PLAAT3 AKR1C1 KLHL2 HBB SSBP2 FGF13 CENPU TXNDC9 IFI30 SKP2 RBMS1 SERPING1 VCL
PSMA6 VPREB3 CYP1B1 RPIA CHN1 XYLT1 CEACAM6 PTP4A3 HOXA11 CCL19 DTX4 MAMLD1 ANXA1 LGALS3 PCDH9 GSTO1 ACAA2 CFI TPST2 IGFBP2 PPARG EPHX1 SPDEF SPON1 NRGN
IL17RB LAT2 VLDLR KRT15 SPRY2 PLN ATP8A1 SPRY1 XCL1 S100A9 DACT1 FOXF2 CCNB1 HGF SFTPB SERPINF1 MCOLN1 KRT13 NPTX2 CALHM2 GUCY1B1 VPREB1 ANPEP LRIG1 PCP4
CST7 SVIL RAMP1 S100A12 NR3C1 CHST11 LCN2 SUPV3L1 IFRD2 OXTR ENPP2 SMARCD3 LUM ALOX5 CSRP2 WFDC1 CANT1 LY86 SERPINE2 PROM1 PTPRG NDC80 ECM2 TBCA EFHD1
TPSAB1 CAAP1 MPP1 CHST1 TRIB2 MCM6 PDLIM3 NRN1 TMOD1 PSMA2 GALNT7 MET VIM PDHX CADPS2 AUTS2 POU2AF1 EPCAM PIP5K1B B4GALT6 TPSB2 VDAC1 DEPP1 EPS8 SUCLA2
CNOT4 KIF5C KDM5D INSIG1 NR2F1 PCNA CCL4 TTC9 SEM1 HDAC9 GZMA TST ACTA2 SCGB1D2 CD52 TBX2 DPYD DYSF IL13RA2 PRF1 G6PD FPR1 F5 RGL1 KCNK1
NPC2 REG3A OXA1L SNX11 ATP10A CES1 SCGB2A1 KLRK1 ABCC5 HOXA10 ST18 AKR1C3 EMP1 BRD8 PCOLCE2 ECM1 ZWINT MEF2C UCHL1 LEF1 TDO2 INPP4B TCFL5 AKR1C2 GNLY
TIMP1 IGLL1 CD200 ZEB2 COCH TMSB15A EIF1AY SLAMF1 PRKCH CITED1 MYH11 PNMA2 MERTK CHMP4A MSRA BMP7 GNAS MDH1 ADI1 ADM

Down-regulated or lower (247):
ABCG1, ACOT7, ADGRG6, AHNAK, ALCAM, ALDH2, ALDH7A1, ANGPTL2, ANXA9, APH1A, AQP3, ARG1, ARHGAP29, ARL1, ASCL1, AXL, BEX3, BIRC3, BRD4, BTG1, BTG2, C1RL, C3, CA12, CA2,
CACNA1A, CALML5, CCDC6, CCNI, CD1A, CD1B, CD1E, CD40, CDHR1, CDHR5, CDIPT, CDK6, CDS1, CEBPB, CHI3L2, CILP, CIRBP, CKB, CLDN1, COL4A5, COL9A3, CORO1C, CREB1, CRIP1, CRYAB,
CST6, CTSH, CTTN, CXADR, CXCL10, CXCL11, CXCL12, CXCL14, DDX21, DHRS2, DLK1, DNAJC12, DNPH1, DSC1, DSG1, DUOX1, EFEMP1, EIF5A, EPPK1, EPS8L2, EREG, ETS2, F2R, F2RL1, FABP4,
FADD, FADS1, FBLN5, FBN2, FBXO11, FCGBP, FGD6, FLG, FN1, G0S2, G3BP2, GAL, GASK1B, GATA3, GATM, GIPC2, GK, GPA33, GPX2, GPX3, GULP1, HAL, HEY1, HIPK1, HMGCS1,
HOXC4, HOXC6, HSD11B2, ICAM1, ID1, ID3, IDE, IGFBP3, IGFBP4, IGFBP6, IL6ST, INSM1, IRF6, IRF8, IRS2, ITGA6, ITGB1, ITPRID2, IVL, JUNB, KIF2C, KIF5B, KLF10, KLF9, KPNA4,
KRT1, KRT10, KRT2, L1CAM, LAGE3, LAPTM4B, LCE2B, LDOC1, LEFTY1, LGALS2, LGALSL, LIMA1, LPAR1, LRBA, LY6D, LY75, LYZ, MAFF, MAGEA3, MAGEA6, MCL1, MCUR1, MED13L, MFAP2, MGAT4B,
MGLL, MMP3, MOCOS, NANOG, NAT1, NDN, NEDD9, NINJ1, NLGN4X, NLRP2, NNMT, NOTCH1, NPY1R, NR4A2, NTRK2, OLFM1, PARVA, PDE4B, PDZD8, PDZK1, PER1, PHC1, PJA2, PLA2G2A, PLBD1,
PLLP, PMP2, PNKP, POF1B, POLR2I, PPOX, PPP1R2, PREPL, PRSS8, PSAT1, PTBP3, PTMS, PTPRO, PXMP2, PYCARD, QKI, RAB11FIP1, RAB6A, RAP1GDS1, RC3H2, RELB, REPS2, RIPK2, RNASET2, RPL39L,
RRS1, RTN4, SARAF, SCARB2, SCG2, SCNN1A, SELENOW, SEMA3F, SERPINB7, SFRP1, SGCE, SIK1, SLC16A1, SLC26A2, SLC2A9, SLC38A1, SLC39A6, SLC7A1, SLURP1, SNAP25, SOD2, SPINK5, SPTAN1, STAP2, SULF1,
SVEP1, SYT1, TAGLN3, TBCB, TCEAL9, TCIM, TFF1, TGFBR2, THAP11, TMEM176B, TOX3, TRAM1, TREM2, TXNIP, VAT1, ZNF264, ZNF331, ZNF562, ZNF586, ZNF587, ZNF91, ZYX
